CPD003 MCF7 24H-oxfendazole-10.0
Homo sapiens, Enrichr library LINCS L1000 Chem Pert

Set type: genes differentially expressed after treatment with a drug or compound
Resource: https://clue.io/

Up-regulated or higher (38):
OGFOD1, PLPBP, CCHCR1, RAD50, RPL18, UBQLN2, PPP1R14B, RASA1, CPD, COPZ1, BCL7C, ACAA2, ATRAID, CDC42, YME1L1, PNP, SOS2, TAFAZZIN, KCND3, SH3BP5, CDC27, EI24, PTK2B, TBC1D1, KATNA1,
ARPC2, NPRL3, BAHCC1, PIGH, KCNJ5, NEMP1, IPO9, NFIB, TNFAIP8, KLHL9, IL16, TAF1A, LHX1

Down-regulated or lower (36):
- ADRB2 (adrenoceptor beta 2)
- AMD1 (adenosylmethionine decarboxylase 1)
- APOC4 (apolipoprotein C4)
- ASGR2 (asialoglycoprotein receptor 2)
- ATP8B4 (ATPase phospholipid transporting 8B4 (putative))
- BCAR3 (BCAR3 adaptor protein, NSP family member)
- BEX4 (brain expressed X-linked 4)
- BRCA2 (BRCA2 DNA repair associated)
- CES3 (carboxylesterase 3)
- CLEC5A (C-type lectin domain containing 5A)
- CNOT4 (CCR4-NOT transcription complex subunit 4)
- CNOT6 (CCR4-NOT transcription complex subunit 6)
- COA1 (cytochrome c oxidase assembly factor 1)
- DHRS12 (dehydrogenase/reductase 12)
- DRD1 (dopamine receptor D1)
- DUSP3 (dual specificity phosphatase 3)
- ERLIN1 (ER lipid raft associated 1)
- FOLH1 (folate hydrolase 1)
- GABRA4 (gamma-aminobutyric acid type A receptor subunit alpha4)
- GH1 (growth hormone 1)
- GUCY1A2 (guanylate cyclase 1 soluble subunit alpha 2)
- IGFBP1 (insulin like growth factor binding protein 1)
- IL1A (interleukin 1 alpha)
- ILRUN (inflammation and lipid regulator with UBA-like and NBR1-like domains)
- KIF14 (kinesin family member 14)
- LAGE3 (L antigen family member 3)
- LGI1 (leucine rich glioma inactivated 1)
- LRRC41 (leucine rich repeat containing 41)
- LSR (lipolysis stimulated lipoprotein receptor)
- MYL9 (myosin light chain 9)
- NNT (nicotinamide nucleotide transhydrogenase)
- RAB27A (RAB27A, member RAS oncogene family)
- RFX5 (regulatory factor X5)
- TPD52L2 (TPD52 like 2)
- WASF3 (WASP family member 3)
- ZNF862 (zinc finger protein 862)
